Gene list: CPC006 SNGM 6H-tpca-1-10.0
Species: Homo sapiens
Database: Enrichr library LINCS L1000 Chem Pert
Set type: genes differentially expressed after treatment with a drug or compound
Resource: https://clue.io/

Up-regulated or higher (55):
- PGRMC1 (progesterone receptor membrane component 1)
- ZKSCAN5 (zinc finger with KRAB and SCAN domains 5)
- CGA (glycoprotein hormones, alpha polypeptide)
- CCNC (cyclin C)
- APOC4 (apolipoprotein C4)
- PRCP (prolylcarboxypeptidase)
- ASGR2 (asialoglycoprotein receptor 2)
- SRCAP (Snf2 related CREBBP activator protein)
- DNAH9 (dynein axonemal heavy chain 9)
- GTF2E2 (general transcription factor IIE subunit 2)
- BLMH (bleomycin hydrolase)
- BET1 (Bet1 golgi vesicular membrane trafficking protein)
- SEC61A2 (SEC61 translocon subunit alpha 2)
- NTRK2 (neurotrophic receptor tyrosine kinase 2)
- KCTD14 (potassium channel tetramerization domain containing 14)
- PTPN6 (protein tyrosine phosphatase non-receptor type 6)
- LDHC (lactate dehydrogenase C)
- ANP32A (acidic nuclear phosphoprotein 32 family member A)
- CDADC1 (cytidine and dCMP deaminase domain containing 1)
- FOXM1 (forkhead box M1)
- MAPKAPK2 (MAPK activated protein kinase 2)
- CCND2 (cyclin D2)
- UBQLN2 (ubiquilin 2)
- CAST (calpastatin)
- ASS1 (argininosuccinate synthase 1)
- TP53BP1 (tumor protein p53 binding protein 1)
- SNTB2 (syntrophin beta 2)
- DLG3 (discs large MAGUK scaffold protein 3)
- HHLA1 (HHLA1 neighbor of OC90)
- VAT1 (vesicle amine transport 1)
- IER3 (immediate early response 3)
- TRIM13 (tripartite motif containing 13)
- C11orf71 (chromosome 11 open reading frame 71)
- DHRS12 (dehydrogenase/reductase 12)
- ITCH (itchy E3 ubiquitin protein ligase)
- KLRC3 (killer cell lectin like receptor C3)
- FAM234B (family with sequence similarity 234 member B)
- NFKBIE (NFKB inhibitor epsilon)
- DNAJC15 (DnaJ heat shock protein family (Hsp40) member C15)
- MNAT1 (MNAT1 component of CDK activating kinase)
- BRCA2 (BRCA2 DNA repair associated)
- VAPB (VAMP associated protein B and C)
- CDKN2D (cyclin dependent kinase inhibitor 2D)
- IGHM (immunoglobulin heavy constant mu)
- GFPT2 (glutamine--fructose-6-phosphate transaminase 2)
- SLC27A3 (solute carrier family 27 member 3)
- NR2E1 (nuclear receptor subfamily 2 group E member 1)
- ASRGL1 (asparaginase and isoaspartyl peptidase 1)
- CHML (CHM like Rab escort protein)
- MRPL24 (mitochondrial ribosomal protein L24)
- PIN1P1 (peptidylprolyl cis/trans isomerase, NIMA-interacting 1 pseudogene 1)
- CDC42 (cell division cycle 42)
- ADSL (adenylosuccinate lyase)
- AKT1 (AKT serine/threonine kinase 1)
- KCNJ12 (potassium inwardly rectifying channel subfamily J member 12)

Down-regulated or lower (102):
- ACAA2 (acetyl-CoA acyltransferase 2)
- ACAT2 (acetyl-CoA acetyltransferase 2)
- ACKR2 (atypical chemokine receptor 2)
- ADM (adrenomedullin)
- AKAP13 (A-kinase anchoring protein 13)
- AKR1C3 (aldo-keto reductase family 1 member C3)
- ALDH3B1 (aldehyde dehydrogenase 3 family member B1)
- ALDH9A1 (aldehyde dehydrogenase 9 family member A1)
- ANPEP (alanyl aminopeptidase, membrane)
- ARHGEF16 (Rho guanine nucleotide exchange factor 16)
- ATP2A3 (ATPase sarcoplasmic/endoplasmic reticulum Ca2+ transporting 3)
- ATP6V1D (ATPase H+ transporting V1 subunit D)
- BMP7 (bone morphogenetic protein 7)
- BSPRY (B-box and SPRY domain containing)
- BZW1 (basic leucine zipper and W2 domains 1)
- CACYBP (calcyclin binding protein)
- CADM4 (cell adhesion molecule 4)
- CALD1 (caldesmon 1)
- CALM1 (calmodulin 1)
- CAV2 (caveolin 2)
- CBX4 (chromobox 4)
- CCL5 (C-C motif chemokine ligand 5)
- CD63 (CD63 molecule)
- CENPC (centromere protein C)
- CEP164 (centrosomal protein 164)
- COL11A2 (collagen type XI alpha 2 chain)
- COPZ1 (coat protein complex I subunit zeta 1)
- CORO1A (coronin 1A)
- CSF2RA (colony stimulating factor 2 receptor subunit alpha)
- CYP2C9 (cytochrome P450 family 2 subfamily C member 9)
- DBI (diazepam binding inhibitor, acyl-CoA binding protein)
- DBR1 (debranching RNA lariats 1)
- DCLK1 (doublecortin like kinase 1)
- DDX4 (DEAD-box helicase 4)
- DGCR6L (DiGeorge syndrome critical region gene 6 like)
- DNAJB12 (DnaJ heat shock protein family (Hsp40) member B12)
- DNAJC1 (DnaJ heat shock protein family (Hsp40) member C1)
- DPM3 (dolichyl-phosphate mannosyltransferase subunit 3, regulatory)
- DTNA (dystrobrevin alpha)
- EDEM2 (ER degradation enhancing alpha-mannosidase like protein 2)
- ELAVL1 (ELAV like RNA binding protein 1)
- EML3 (EMAP like 3)
- EPS8 (EGFR pathway substrate 8, signaling adaptor)
- ESD (esterase D)
- FGFR2 (fibroblast growth factor receptor 2)
- FOXI1 (forkhead box I1)
- GAPDH (glyceraldehyde-3-phosphate dehydrogenase)
- GNB1 (G protein subunit beta 1)
- GPRASP3 (G protein-coupled receptor associated sorting protein family member 3)
- H2BC8 (H2B clustered histone 8)
- HADHB (hydroxyacyl-CoA dehydrogenase trifunctional multienzyme complex subunit beta)
- HAVCR1 (hepatitis A virus cellular receptor 1)
- HELZ (helicase with zinc finger)
- HFE (homeostatic iron regulator)
- HTR2C (5-hydroxytryptamine receptor 2C)
- HTR3A (5-hydroxytryptamine receptor 3A)
- ID4 (inhibitor of DNA binding 4)
- IL15 (interleukin 15)
- IL1B (interleukin 1 beta)
- ITGB3 (integrin subunit beta 3)
- KLHL9 (kelch like family member 9)
- KRT10 (keratin 10)
- LAMB4 (laminin subunit beta 4)
- LDAH (lipid droplet associated hydrolase)
- MTMR8 (myotubularin related protein 8)
- NPBWR2 (neuropeptides B and W receptor 2)
- NQO2 (N-ribosyldihydronicotinamide:quinone dehydrogenase 2)
- NR2F6 (nuclear receptor subfamily 2 group F member 6)
- NRAS (NRAS proto-oncogene, GTPase)
- NREP (neuronal regeneration related protein)
- OPRM1 (opioid receptor mu 1)
- PAQR5 (progestin and adipoQ receptor family member 5)
- PCLAF (PCNA clamp associated factor)
- PLEKHM1 (pleckstrin homology and RUN domain containing M1)
- PLPBP (pyridoxal phosphate binding protein)
- PLXNA1 (plexin A1)
- PMP22 (peripheral myelin protein 22)
- PNLIPRP2 (pancreatic lipase related protein 2 (gene/pseudogene))
- PPIL2 (peptidylprolyl isomerase like 2)
- PPP1R14B (protein phosphatase 1 regulatory inhibitor subunit 14B)
- PPP1R17 (protein phosphatase 1 regulatory subunit 17)
- PPP2R2D (protein phosphatase 2 regulatory subunit Bdelta)
- PRG4 (proteoglycan 4)
- PSMA7 (proteasome 20S subunit alpha 7)
- RARB (retinoic acid receptor beta)
- RREB1 (ras responsive element binding protein 1)
- RUVBL1 (RuvB like AAA ATPase 1)
- SLC19A4P (solute carrier family 19 member 4, pseudogene)
- SLC25A13 (solute carrier family 25 member 13)
- SLC26A1 (solute carrier family 26 member 1)
- SNX13 (sorting nexin 13)
- SOD2 (superoxide dismutase 2)
- SPINK2 (serine peptidase inhibitor Kazal type 2)
- SRC (SRC proto-oncogene, non-receptor tyrosine kinase)
- SSTR3 (somatostatin receptor 3)
- TMT1A (thiol methyltransferase 1A)
- TNFRSF21 (TNF receptor superfamily member 21)
- UBR5 (ubiquitin protein ligase E3 component n-recognin 5)
- UTP25 (UTP25 small subunit processome component)
- VEGFA (vascular endothelial growth factor A)
- XK (X-linked Kx blood group antigen, Kell and VPS13A binding protein)
- ZNF586 (zinc finger protein 586)
